# LJP006 HT29 24H-torin-1-0.37

Organism: Homo sapiens
Source: Enrichr library LINCS L1000 Chem Pert
Set type: genes differentially expressed after treatment with a drug or compound
Resource: https://clue.io/

Up-regulated or higher (61):
TRAPPC6A, QARS, NPDC1, CDCA4, TRIM22, MAGED1, ZFAND5, MBNL2, NEAT1, DAPK1, SLC38A10, FXYD3, GRN, SLC2A10, SEL1L3, PDGFD, IRS2, FABP4, FOXO4, MYC, SELENOP, EEF1A2, PLPP2, CHGB, IMPDH2,
KRT18, ANXA4, TCN1, DENND2D, ADGRG6, IFITM1, PDK4, LGALS3BP, METRN, SLC25A6, RNF128, SOX9, ABCA8, CIRBP, MVP, SINHCAF, KRT19, IFI27, SPG11, GSTZ1, OAS1, SOX11, GSN, PLAAT3, MAFF,
TNFSF10, MFAP5, DGLUCY, PNMA2, APOD, GDF15, PLCB4, BACE2, GATA2, TST, STAT6

Down-regulated or lower (33):
- ANP32E (acidic nuclear phosphoprotein 32 family member E)
- AURKA (aurora kinase A)
- BIRC5 (baculoviral IAP repeat containing 5)
- CCNA2 (cyclin A2)
- CCNF (cyclin F)
- CDC20 (cell division cycle 20)
- CDC25A (cell division cycle 25A)
- CDKN3 (cyclin dependent kinase inhibitor 3)
- CLU (clusterin)
- CYB5A (cytochrome b5 type A)
- DHRS2 (dehydrogenase/reductase 2)
- EBP (EBP cholestenol delta-isomerase)
- EMP3 (epithelial membrane protein 3 (MAM blood group))
- GINS2 (GINS complex subunit 2)
- GSTA1 (glutathione S-transferase alpha 1)
- H2AX (H2A.X variant histone)
- HMGCS1 (3-hydroxy-3-methylglutaryl-CoA synthase 1)
- IGFBP5 (insulin like growth factor binding protein 5)
- LMNB1 (lamin B1)
- LSM1 (LSM1 homolog, mRNA degradation associated)
- MAFB (MAF bZIP transcription factor B)
- MAL (mal, T cell differentiation protein (MAL blood group))
- MLLT11 (MLLT11 transcription factor 7 cofactor)
- MYLK (myosin light chain kinase)
- NAT1 (N-acetyltransferase 1)
- NR2F2 (nuclear receptor subfamily 2 group F member 2)
- NR3C1 (nuclear receptor subfamily 3 group C member 1)
- PBK (PDZ binding kinase)
- PDGFRA (platelet derived growth factor receptor alpha)
- PRKAR2B (protein kinase cAMP-dependent type II regulatory subunit beta)
- RPA3 (replication protein A3)
- TSPAN12 (tetraspanin 12)
- UBE2S (ubiquitin conjugating enzyme E2 S)
